Organism: Homo sapiens
Source: Enrichr library Sciplex Drug Perturbation Signatures 2025
Set type: genes differentially expressed after treatment with a drug or compound
Resource: https://jaspar.elixir.no/

Up-regulated or higher (500):
SHQ1, WRN, PIAS1, MKI67, PROC, KCNK6, POLK, JUP, ATAD5, NAMPT, SCD, ALDH1A1, NR2C1, EPS8L2, DHRS7B, SLTM, TKT, ITM2B, ENTPD4, KPNB1, BRCC3, PITRM1, LMAN1, RAD52, TTF1,
REEP3, WWOX, MED14, VPS13B, VIM, SCAF8, GPHN, HECW1, IGF2BP3, SYT1, DNM3, BBS4, B3GALNT2, TAPBP, DOCK7, DYNC1H1, CLU, UBE2D3, VWA8, S100A4, PCYOX1, MTMR6, TANC1, PFN1, CAMK2G,
RPL39, CTSD, MACF1, SLX4IP, DCLK2, STAU1, ABCG2, TPI1, NT5C2, MUSK, TOP2A, ASPH, TAF12, RALGAPB, ZC3H14, ZNF217, NUAK2, MTHFD1L, AOC1, LMNB2, BMPR1A, SMC6, DNAJA1, PDE1C, HSP90AA1,
TCF12, SLC27A2, TRIO, CFAP44, AXL, ZNF654, KRT81, CAMKMT, CLIP1, COX5B, ATP5MC2, RPL19, SQLE, RPL26, SSH2, IRF2BP2, SPAG7, FUCA2, PFDN5, FCSK, COASY, TANGO6, PLCXD2, ATP6V0A1, VOPP1,
HIBCH, GCNT2, S100A6, CELSR1, HEATR1, ATXN7L1, ZNF786, BCLAF1, SRSF10, SSB, SANBR, CADM2, PTPRJ, RANGAP1, HERC4, CLASP1, ZDHHC21, SCARB1, SET, UTP18, TLE5, GSPT1, KIF20B, TRIM11, ERH,
KMT2E, SPINT2, TNPO3, WWP1, DPYSL2, SLC16A5, ANKLE2, SRPRA, MGAT5, NAPEPLD, G3BP2, PPP1R10, EAPP, ANKS1B, LRRC23, ARL4C, ST6GAL2, PSMB7, UBE2L3, GPRC5A, TMEM135, ZNF800, RPS2, ABL2, AKR1C3,
DST, ERBIN, LMNA, ZNF680, KLF7, YIF1B, ATP2B1, HMGB1, APLP2, TOP3A, RGS20, CELSR2, FLNA, EIF2B4, DNASE1, NAA25, AOPEP, HEATR5A, CENPP, DHX9, FLNB, ZFP36L1, GALNT2, EHMT1, PCBD1,
SPTAN1, HNRNPD, CARNMT1, CYSTM1, NAP1L4, RPL38, TOR1AIP2, PEBP1, GNB2, CYB5R3, BTAF1, LMBR1, RPS28, FAT1, STAM2, NUDT5, HERC2, SMG7, ANO10, UACA, SLC38A1, H4C3, APRT, FAM13B, IRF2BPL,
E2F3, BZW2, HIF1A, SLC19A1, USP7, PARD3, SPHK2, CAPZB, HSP90AB1, PKM, PTBP1, ACAD10, PDE3A, VDAC1, COX6A1, ATP1A4, EIF4G3, RNF111, ACD, ELAVL1, YIPF5, TRIM5, AKR1C1, CD151, RNF216,
NCBP1, TSC2, GPX2, RNF24, SRC, SGMS1, SLC25A12, KRT18, CASK, LDAH, DCXR, FLVCR1, RAB33B, TNFAIP8, BUD23, VRK2, TMEM245, ZDHHC9, DHCR7, CEACAM6, EGLN1, TM4SF20, RORA, ZMYM4, HAVCR1,
EPHX1, MACROD1, USP49, COX7A2, EEF2, NBEAL1, PPP1R21, AAK1, BOD1L1, EZH1, KANSL1, XRN2, AVEN, FBXO28, B4GALT5, TOB1, RAP1GAP2, USO1, USP9X, SPATS2L, PDE4B, AMBRA1, DDX6, AHSA1, CDC37,
STIP1, SMYD3, RPLP1, MPHOSPH6, SQSTM1, TBC1D5, NUP153, CDR2, CMTM6, MCM4, GSTP1, GAPDH, CPEB2, PRDX1, BCAP31, RPL5, SMG6, IGF1R, PPP2R5E, KIF2A, RPS6, RPS4X, GIPC1, SLC3A2, FBXO22,
FLYWCH1, HNRNPA2B1, NRCAM, MAPKAP1, NPTN, ANXA1, ILF3, SMAD6, ATP1B1, PHF8, EPB41L4A, PLK1, HMGA1, MGME1, TXNDC12, ZNF367, VCP, HSD17B12, RHOA, DIS3L, OAZ1, TLR6, BAZ2B, NCAPD2, POTEF,
ITGB1, SF3B3, CPSF6, HUWE1, PTPN11, EIF4B, RNF168, UBAP2, SUMF2, P4HB, ELP3, PHF3, ATXN2, MYOF, BSDC1, EXO1, AMIGO2, UCK2, CAPN2, PLXNB2, MBD5, CELF1, DIAPH1, RYBP, RIN3,
XRCC3, BRD1, MYO19, PPIB, UBR2, HDGFL3, PRXL2A, CLCF1, PLCE1, NAE1, MSI2, GPR157, XPO4, PM20D1, MAML2, KDELR1, TM9SF2, PYDC1, CCT7, CYRIB, AKR1B10, ERI3, GTF3A, SLC7A5, PDHX,
CIAPIN1, SYNRG, INTS1, RPL31, KDM5A, KMT2C, POC1B, BBS9, PIGL, DNMT1, APMAP, WRNIP1, TMEM94, TSPAN15, ITPR2, GAPVD1, GSTCD, CENPO, TMSB10, UGDH, DEK, LNPK, BCAP29, NAP1L1, KIAA0319L,
HMGCS1, BDP1, ECHDC2, TGIF1, COX5A, KRT8, MCM6, SORT1, LRIF1, IGF2BP1, NOL10, THRAP3, PTER, ATXN1, ARHGAP35, RPAP3, ALDH3A1, FADS2, MYADM, DPY19L4, SLC25A33, USP15, ODR4, PDE7A, UBL4A,
PSMD11, CHD8, MYCBP2, G6PC3, PARN, TM4SF18, EMC3, RNGTT, PLEC, PAPOLG, IL6ST, PYGB, LACTB2, BTBD9, FOXRED2, VASP, CKAP4, NFE2L1, POLR3C, RBL1, HECTD1, EIF3I, RAB11FIP1, COL27A1, ATAD1,
TRIP11, RPS14, BIRC6, ENO1, VPS13A, BRCA1, GNB1, UBA1, COG5, ASH1L, PDS5A, S100A10, HSPA5, CNTN1, DCAF7, ASAP1, GART, ECT2, PDSS2, DHX36, DDX17, CEMIP2, GNG12, EXOC6B, CPNE4,
RBBP6, MKNK2, RAB10, SLC25A16, RAD23B, GDNF, CDS2, U2SURP, MRPS27, PSMB2, EIPR1, ARHGAP11B, SYNE2, TENT5A, MRPL19, KLF6, TNPO1, RNF43, FBXO36, ABCC2, MARCHF7, TCF7L2, NQO1, ACTN4, FTL

Down-regulated or lower (500):
PAPOLA, SNX9, CNOT6, YEATS2, FGD4, SLC22A3, TNS3, DHRS3, IGFBP3, INPP4B, RICTOR, NPM1, MAP3K21, WDR20, PTGES3, RPRD2, MKLN1, CSGALNACT1, WIPF1, ZNF618, GCC2, CFH, MYO15B, AHI1, MYO18A,
PDE8A, ZBTB20, DLG5, USP34, KIAA0232, PBX1, CDC73, MTCL1, KIFC3, STRN3, AP2A2, HKDC1, TFPI, TMOD3, PCNX4, MTERF4, ARIH1, CAPRIN1, RERE, FGG, MGST1, MSH3, ARRB1, CHD1, TGFBI,
TMEM179B, KPNA3, WWC1, SYT17, USP36, SETDB1, DNAAF9, CCDC137, NCS1, MZT2B, IBTK, EDARADD, LGALS3BP, PMEPA1, SLC25A2, CPA6, TRAPPC12, UHRF2, EXOC6, NR3C1, SIK3, ELP4, FOXN2, FN1, BMPR1B,
PDIA4, PRELID2, MAP2K4, NUP88, FARP2, VPS53, LRP5, MGLL, BAZ1B, QKI, SHANK2, STAT3, STOX2, TM4SF4, MORC4, FNDC3A, BCL2L1, FOXP1, HNRNPUL1, SNAP25, NEO1, TPR, GFPT1, PKP4, PPFIBP1,
MRPL13, CNKSR3, NRIP1, DUSP16, SLC25A13, NTN4, RHPN2, RPS9, RRBP1, RGS3, ATXN3, KDM4B, RBM23, CD63, RSL1D1, ZNF292, SLC23A1, OSBPL8, IGFBP4, THSD4, PAPPA, HADHB, HP1BP3, EYA3, MCU,
DCDC2, ARFGEF2, GLIS3, SLC67A1, MPP3, AGR2, FGA, PON2, RAB31, NCOR2, PTRH2, WNK1, NIPSNAP1, RUSC2, CYB5B, CNOT10, CENPF, LRP12, HLCS, EML4, BAIAP2L1, FAM120A, KIF1B, RPS7, DHX57,
ABHD3, B4GALT1, ZFR, LPGAT1, GPCPD1, ITGB4, EVA1C, ARL15, SND1, SHTN1, SPAG9, PCSK5, PLCH1, SUZ12, PAN3, PRKDC, ARID1B, RPS6KA3, ARHGAP21, RPL37A, PDE8B, RPL18, AHNAK2, GAN, SRGAP1,
CAMK2N1, FNDC3B, RAPH1, ANXA4, ST3GAL3, COL4A5, BTG1, RAB1A, DIP2C, YWHAQ, SRP54, GABRB3, USP33, INVS, BRD4, SLC1A5, KIAA0319, SH3D19, GALNT15, PHIP, FERMT2, FMN1, FBXL20, MAPK1IP1L, TTC3,
TOP6BL, HIP1, ATP5F1E, NFIA, SH3RF1, TP63, TNIP1, PLCB1, MVP, SCARA5, SH3PXD2A, ZFAND3, CCNT2, TRIM24, DENND4A, BRWD1, FLOT2, RHOT1, MLLT3, ABCC4, PTPRF, PDLIM5, LARGE1, UBE3D, ABL1,
PRKCSH, PTGES2, MBTD1, SLC2A3, SUMF1, SPIDR, PPP4R1, RPS5, MUC5AC, COP1, MICU1, PGM2L1, WDHD1, PTPRK, DOCK1, BCL11B, MUC5B, CEP95, PIK3CB, TMEM131, LSM14A, EFTUD2, SPATA7, ZSWIM6, PTPRA,
KYNU, ABCC3, LRBA, CRTC1, GNAQ, PLAUR, NUAK1, C5, TRA2A, NCOA2, LRP6, LIN54, ABI1, LRRFIP2, SUPT16H, PTBP2, MYO1E, ANK3, EHBP1, NDEL1, PHKB, JMJD1C, HGSNAT, SERINC5, ELF2,
STARD7, SMC5, AUH, PDS5B, KLHL5, LGR4, NCKAP1, MYO10, TMEM164, FZR1, UNC13B, SNRNP70, NFAT5, URI1, NBEA, PARD3B, IRS2, TEAD1, ZNRF1, KCNT2, LIPH, RBMS1, PACS1, PAK4, TNFRSF10B,
ANLN, RASAL2, HBP1, ALDH2, PAFAH1B1, FAM177A1, EIF3A, SIPA1L3, SRBD1, USP54, PSD3, BRIP1, SMAD2, NDFIP1, ZZZ3, JARID2, PTPN3, AIG1, PCDH9, ZKSCAN1, DAPK1, RFX7, CSNK2A2, TMEM44, COL4A6,
ZNF280D, IQCK, ASXL1, MAP4K4, ARHGEF28, THOC2, CNTNAP3B, IMMP2L, CEP290, ABLIM1, FILIP1, COPA, EZR, UBASH3B, TBC1D8, DERA, ZNF281, PECR, DENND4C, SLC36A4, ELMO1, RIC8B, AFF1, ATAD2, MAP3K9,
NPLOC4, RAB3GAP1, CPLX2, CDC42BPA, GARRE1, PCM1, POLA1, ASPM, SDCCAG8, ADD3, DIS3L2, CERS6, RPL15, RNF213, PDZD8, RB1CC1, INO80D, CP, PTPRM, CMTM8, NR1D2, NCOA1, PTGR1, NFX1, ARHGAP26,
OLA1, RARRES1, TSPAN14, FCGBP, PDE10A, PTEN, AKAP12, BCAS3, TXNRD1, MIS18BP1, NRP1, CYP2S1, RNASE1, PLD5, TANC2, MED13L, GOLGB1, IQGAP1, MEGF8, SNRPD2, IL18, PLEKHA5, RBM39, HDAC8, ALDH3B1,
SPTLC2, RPS11, LRMDA, OTUD5, SRSF4, NEDD4L, EXT1, LUZP1, PRPF3, GRAMD1A, PCED1B, TRPM7, GRN, SREBF1, EIF2AK2, CMTM4, USP32, RNF19A, DOCK5, PPIP5K2, ICE2, CACNA1D, CYP24A1, ZC3H18, TASOR2,
SLC7A11, FMNL2, TNRC6B, GPR39, YWHAZ, NSMCE2, XRCC5, DTNB, ACAP2, USP22, CEP350, PRKCA, ARID4B, RPS8, RBM47, UPF2, SPG11, APBB2, EFNA5, KATNIP, PLEKHA7, PA2G4, GABPB2, SESTD1, WDFY3,
ZMYM2, VTI1A, DNAH14, PPP1CA, SMURF1, ERC2, CDKAL1, HEATR5B, DIAPH2, CPPED1, TM9SF3, CDK17, FAF2, NCOA3, DSTN, KCNJ14, FAM107B, AP3B1, ANKFY1, LIMCH1, PARP4, MTDH, IGBP1, TALDO1, GGA2,
RBMS2, PPP6R2, CCM2, PTPN12, MACROD2, NTRK3, CA12, CRTC3, DOCK10, PTPN4, FAF1, ERCC6L2, SPPL2A, TNFRSF10D, VPS13C, MTUS1, ANKRD30A, PCBP2, ARID2, FGL1, ARHGEF3, TP53, FCHSD2, RPS27A, ATXN10

Set: A549 AZ 960 100NM 24H
